Organism: Homo sapiens
Source: Enrichr library Gene Perturbations from GEO
Set type: genes differentially expressed after knockdown, knockout, mutation or overexpression of the named gene
Resource: http://www.ncbi.nlm.nih.gov/geo/

Up-regulated or higher (384):
ADO, ADORA2A, AIRIM, AKAP8, ALG2, ALKBH1, APCDD1, ARHGEF3, ARL13B, ARL5B, ATF1, ATP2B1, ATP6AP1L, ATP6V0A4, AVPI1, BAIAP2, BCL2L11, BCL6, BCLAF3, BMP4, BRCA2, BRIP1, BTBD10, BTBD3, C11orf96,
C18orf54, C1orf174, C1orf52, C2orf42, C2orf69, C5orf24, C6orf147, CARD8-AS1, CBLL1, CCNE2, CCNT2, CCT6A3P, CD244, CD28, CD300A, CD55, CDC25A, CDCA2, CDKN1A, CEMIP2, CHAC1, CHI3L2, CHMP3, CHRNA3, CHST15,
CLK1, CLN8, CMPK2, CNST, COX19, CPA4, CRCP, CRK, CSRNP2, CWC25, CYP27B1, CYTIP, DAG1, DDIAS, DDX20, DDX31, DGCR8, DIP2C, DNAH10, DNAJB1, DNAJB9, DNAJC25, DOLPP1, DTX1, DUSP2,
DUSP5, E2F6, EGR3, EMC6, EN1, ENC1, EPC2, ERP27, ESF1, EXO1, EXOC8, FAM169A, FAM177A1, FAM222A, FAM222B, FAM53C, FBXO45, FBXO8, FEM1C, FKRP, FLJ44896, FOS, FOSB, FRAT2, FSCN1,
FUT4, GADD45B, GATC, GFOD1, GIMAP2, GIMAP5, GLCE, GNRH1, GOLT1B, GPR137B, GRPEL1, GRWD1, HAPSTR1, HAUS3, HES1, HES4, HES5, HEY1, HIVEP2, HSPA1B, HSPBAP1, HUS1, IBA57, ICOS, IGF1R,
IL21R, IL4, IL7R, ING3, IRS2, IRX5, ITGAV, JMJD6, KBTBD6, KBTBD7, KBTBD8, KCNG3, KCNJ14, KCNK5, KHDC4, KLF10, KLF3, KLHL15, KLHL2, KLHL21, KMT5B, KTI12, LANCL2, LAX1, LIN52,
LINC00226, LOC100129447, LOC100130468, LOC100290278, LOC100506748, LOC100506870, LOC100507237, LOC100507486, LOC100507600, LOC100509911, LOC101927151, LOC221272, LOC285812, LOC642533, LOC645321, LRIF1, LRIG3, LRP4, LYSMD3, MACIR, MAD2L1BP, MAFB, MAML1, MARS2, MED21,
MEPCE, MEST, METTL1, MGC16142, MGC27345, MIR155HG, MIR9-2HG, MIS12, MLYCD, MOK, MRTO4, MSANTD2, MSANTD4, MXD1, MYADM, NAB1, NAB2, NAT1, NDEL1, NDUFAF4, NECAP1, NFKBID, NFYA, NKX2-5, NR1D2,
NR3C1, NR4A3, NRARP, NRAV, NUBP1, NUDT15, NUFIP2, ORC6, PARS2, PCDH19, PCGF5, PDE4D, PER2, PEX12, PFKFB2, PIGW, PLAGL2, PLEKHF1, PLEKHG1, PMEPA1, POLR1C, POLR1F, POLR1G, POLR3F, PPIL4,
PPP1R16B, PPRC1, PRAG1, PRR5, PUDP, PUS3, RABIF, RBAK, RBM15, RBM18, RBM7, RGS1, RGS2, RGS3, RNF111, RNF168, RNF4, RPP38, RPS24, RPS27L, RPUSD4, RRP15, RRS1, RSRC2, RSRP1,
SACK1D, SALL3, SECISBP2, SEMA7A, SENP8, SERPINE1, SERTAD1, SESN1, SETD4, SH2D2A, SIK1, SIRT1, SIRT4, SIRT7, SLA, SLC30A1, SNHG20, SNHG3, SOCS4, SOWAHA, SPOPL, SPRTN, SPRY4, SPTY2D1, SRFBP1,
STARD9, STK17B, STOX1, STRIP2, SULT1A4, TAF1A, TBCC, TENT5C, THNSL1, TIPARP, TMA16, TMED7-TICAM2, TMEM158, TMEM18, TMTC3, TNF, TOB1, TOPORS, TRAF6, TRIM39, TRMT2B, TSC1, TSC22D3, TUBB2A, ULBP2,
URB2, USP37, UTP23, UTP25, VHL, WDR47, YOD1, ZBED6, ZBED8, ZBTB11, ZBTB21, ZBTB3, ZBTB41, ZBTB43, ZBTB49, ZBTB6, ZBTB9, ZFP30, ZFP36, ZFP69, ZFP82, ZFX, ZFY, ZFYVE26, ZHX1,
ZMYND11, ZNF10, ZNF12, ZNF134, ZNF14, ZNF200, ZNF202, ZNF225, ZNF239, ZNF256, ZNF260, ZNF263, ZNF267, ZNF268, ZNF275, ZNF28, ZNF304, ZNF317, ZNF324, ZNF329, ZNF33A, ZNF354B, ZNF383, ZNF41, ZNF416,
ZNF420, ZNF426, ZNF436, ZNF45, ZNF468, ZNF501, ZNF526, ZNF529, ZNF547, ZNF549, ZNF557, ZNF564, ZNF566, ZNF567, ZNF569, ZNF570, ZNF582, ZNF607, ZNF623, ZNF644, ZNF670, ZNF671, ZNF682, ZNF703, ZNF749,
ZNF765, ZNF780A, ZNF79, ZNF805, ZNF823, ZNF850, ZSWIM3, ZSWIM6, ZZZ3

Down-regulated or lower (216):
AFAP1L2, ANKRD30B, ANXA2R, ARHGAP45, ARHGAP5-AS1, ARHGAP9, ARIH2OS, ARRDC3, ASH1L-AS1, BASP1, BCKDK, BLNK, BNIP3, BOLL, BTN3A2, C14ORF181, C15orf40, C16orf54, C20ORF66, C21ORF116, C5orf47, CATSPERT, CCDC144BP, CCDC178, CCM2,
CDKN2C, CHMP6, COL15A1, CREG2, CT45A1, CT45A3, CXCL3, CYBC1, DEFB122, DEMA1, DIP2C-AS1, DKFZP586B0319, DPPA4, EIF3J-DT, EVI2A, EVI2B, FAM241B, FBLN5, FGF14-AS2, FKBP9, FKSG49, FLJ37786, FLJ38773, FLVCR1-DT, FRK,
FZD2, GABBR1, GABRB1, GALM, GATA3, GHET1, GK3, GLRX, GNAZ, GOLGA6L2, GOLGA6L6, GOLGA8H, GPCPD1, GRAP2, H1-3, HDDC3, HEMGN, HESX1, HHIP-AS1, ILF3-DT, INTS6-AS1, ITGB1BP2, KDM7A, KDM7A-DT, KRABD1-AS1,
LDLRAD4-AS1, LECT2, LGMN, LIN28A, LINC00323, LINC00324, LINC00330, LINC00471, LINC00528, LINC00537, LINC00623, LINC00862, LINC01111, LINC01366, LINC01558, LNP1, LOC100049716, LOC100129029, LOC100131015, LOC100132025, LOC100134822, LOC100272216, LOC100286895, LOC100286993, LOC100287426,
LOC100287590, LOC100289049, LOC100289070, LOC100289361, LOC100294362, LOC100310756, LOC100505608, LOC100505609, LOC100506797, LOC100506819, LOC100506831, LOC100507123, LOC100509814, LOC100510224, LOC100630918, LOC100996286, LOC101927131, LOC101927815, LOC101928134, LOC101928708, LOC101929765, LOC221814, LOC400099, LOC401068, LOC440117,
LOC440149, LOC643711, LOC648556, LOC727820, LOC728705, LOC729088, LOC729732, LOC730101, LOC731932, LONRF2, LRRC20, LRRC37BP1, LRRC61, LRRTM2, MAB21L1, MAGI2, MC4R, METTL23, MIR210HG, MLLT3, MOCS1, MTFP1, NALF1, NANOG, NARF,
NCK2, NEAT1, NECTIN3, NRN1, NUDT6, ODAPH, OLMALINC, OPRPN, OTX2-AS1, OXLD1, PAAF1, PALM2AKAP2, PAQR7, PAXIP1-DT, PCK2, PCMTD2, PDXDC2P, PFKFB4, PIK3C2B, PKD1L1-AS1, PLEKHO1, PLSCR4, POM121L9P, POTEM, PPP1R18,
PRIM1, PRKCQ, PRO2964, PSMB8, PSMB8-AS1, PTGR2, RARA-AS1, RERGL, RGCC, RGS19, RWDD2A, RWDD2B, SAMD13, SELPLG, SEMA3E, SEMA4B, SHISA2, SHOX, SIGLEC15, SLC12A7, SLC26A4-AS1, SMIM3, SPATA31A1, SPDYE1, TBC1D10C,
TBCK, TENM2, TMEM169, TMEM187, TOLLIP-DT, TP53TG3B, TRBV7-8, TRIM78P, TSNAX-DISC1, TTK, WT1, XBP1, ZNF217, ZNF22-AS1, ZNF404, ZNF792

Gene list: NOTCH1 Reactivation  (WASHOUT - 2 Hours) human GSE29544 sample 2569
Study: GSE29544
